MGS346 Human adult female vast lat old v young GSE25941
Homo sapiens, Enrichr library SysMyo Muscle Gene Sets

Study: GSE25941
Set type: genes differentially expressed in disease samples or models against controls
Resource: http://sys-myo.rhcloud.com/

Down-regulated or lower (154):
ACO2, ACOT13, ACTR3C, AIMP2, ALKBH7, AMHR2, ANKRD28, ANKRD9, AR, ARNT2, ASB2, BPGM, BRPF3, C10orf71-AS1, C1orf115, C1orf122, C3orf18, CARD10, CDH5, CEACAM1, CHIC1, CLEC11A, CLUH, CMC1, COA7,
COG7, COQ9, CTB-58E17.1, CTNNBIP1, CUEDC1, CXCL2, CYC1, CYP27A1, DAAM2, DCUN1D5, DHX37, DMRT2, DNAJC21, DNPH1, DRAP1, DTNBP1, DTX3, DUSP13B, DUSP3, DYM, EBF3, EIF2S2, EPS15L1, ESRRA, ETFRF1,
ETNPPL, FAM171A1, FARP1, FCN3, FHIT, FHL2, FJX1, FRMD3, FUT1, FUZ, GNAL, GNPNAT1, GOT2, GPR157, GRB10, GRSF1, GYPC, HDAC11, HEXIM2, HRK, IFRD2, IMMT, IMPA2, IQSEC2, KB-1836B5.1,
KBTBD11, KCNN3, KRT3, LARS1, LPIN1, LRRC37A7P, MACROD1, MAN2A2, MAPDA, MASP1, MAST2, MCUR1, MLEC, MRPL4, MTARC2, MTIF2, MYLK4, N4BP2, NCBP2AS2, NEURL2, NIBAN1, NT5M, NTMT1, NUCB1, NUDT7,
OPN3, P2RY8, PDHB, PDK2, PGM2L1, PHACTR2, PHKA1, PHYH, PIP4P2, PPM1G, PRADC1, PTDSS2, PTGES2, QTMAN, RNF123, RP11-395I6.3, RPP25L, RRAGD, RXRG, SC5D, SFXN4, SLC25A12, SLC25A46, SLC27A5, SLC45A1,
SLC6A3, ST3GAL5, STMP1, SYNGR1, TAMALIN, TATDN1P1, TBC1D1, TBKBP1, TEX264, TIGAR, TIMM29, TLE5, TMEM143, TMEM147, TMEM150A, TMEM266, TMEM88, TMTC4, TNIP2, TPRG1, TRMT6, TUBA8, TUSC1, UBALD2, UBL4A,
UPK3B, VPS37B, WWC2, ZNF32
